CLCC1
Homo sapiens, Harmonizome dataset CM4AI KOLF21J CRISPRi Gene Perturbation Atlas

chloride channel CLIC-like 1.  (NCBI Entrez Gene Database, 23155)

Set type: gene perturbation
Association: gene-gene perturbation associations by differential expression of gene A following perturbation of gene B
Measurement: gene expression by RNA-seq

Increased expression (235):
PTPN22, H1-6, C11orf87, CER1, ANKRD55, ARR3, BDKRB2, AWAT1, MLANA, ARHGEF33, WFDC1, SHC4, ENTHD1, CD53, APOA1, DNAAF8, CCDC152, TEX29, OASL, SUN3, IQCN, SERPINB8, STAB1, STKLD1, CITED1,
ZNF285, HLF, DUXB, FCGR2B, FAM24B, PI16, HTR6, LURAP1L, NAPSA, CHRND, TREM1, CARD18, DNAJC5G, TSGA13, TNFSF15, UMODL1, KCNE1, CCNE2, S100A1, GNRHR, LRRC66, NAA11, TBATA, MYO1A, TSHZ1,
SFTPB, ADAMTSL2, SIRPB2, OSR2, AADACL3, FAM90A1, CEP295NL, TNFSF18, ASB18, SSTR5, TAS2R1, ARSF, AIPL1, SRL, SPMIP9, DCAF1, AVPR1B, TMPRSS4, WDR64, ASB9, COXFA4L3, GATA1, CSAG2, MYOCOS, TCIM,
DEPP1, DPEP2NB, WASL-DT, NOTCH2NLB, SPMIP3, CFAP206, WDR97, RNF227, CPLANE2, LRRN4CL, IL16, CXCL16, C10orf62, PLPP4, AGT, AKR1D1, RPS10, REG4, TBX22, DMBX1, ZNF575, PDE1B, LGSN, ARMC12, SAMD11,
PTH, SAA4, PIWIL3, KCNT1, KLRF1, WEE2, MYL4, SLC36A3, SLC52A1, PTGIR, KLHL6, RSPH10B2, MAMDC4, EBLN1, KLF2, RPA4, VMAC, FOSB, IL12A, PRSS54, TMIGD3, SHOX, FAM25C, AOC3, RERGL,
CDH10, LMOD3, SERPINA5, FCER1G, ZPBP, CLEC18B, PPP1R27, PCSK1, SERPINB5, TSPAN19, TYR, ATP10B, ZIM2, SYNGR4, GSTA1, SVOP, PRPH, LOC124906892, KLK7, PPP1R14D, OR11G2, THEMIS, ARSH, ST18, FOXP3,
GRAP2, SLX1A, SPDEF, IZUMO3, ICAM4, SNTN, RBP4, ANKRD2, PASD1, LAMP3, NLRP3, AMPD1, VWC2L, TAS2R46, ATAT1, TAMALIN, NOXRED1, SCN7A, SEZ6L, C12orf42, CYP2B6, EOGT, SACK1D, JADE3, PLTP,
PTPRA, PET117, UBE3A, TLE1, GMCL1, SLC5A1, IRF2BP2, CDC42SE1, ST3GAL2, DCAF15, TMEM229B, CARD14, FANCI, DPYD, CDKL4, ERI2, TMEM151A, EIF4EBP1, SPTBN2, ZNF304, GTF2A2, TCAIM, SLCO4A1, CDCA2, MYO1D,
NPM2, HJV, CCDC90B, POU5F2, RUMY3, LMO1, PRSS50, NOS2, ZNF148, SLU7, PPRC1, RUMY1, DGCR2, SLC2A13, CYC1, NUDC, RGL2, TMEM131, CPNE8, PCID2, ATP6V0C, PRKCI, LINC02983, EPB41L4B, EIF2A,
RABEP2, SDF2L1, STK32C, GMNN, CTNNA1, GRTP1, SPPL3, CSTF2, SLC7A6OS, SFR1

Decreased expression (121):
- IGFBP3 (insulin like growth factor binding protein 3)
- KLK13 (kallikrein related peptidase 13)
- XIRP2 (xin actin binding repeat containing 2)
- CHD5 (chromodomain helicase DNA binding protein 5)
- ZNF319 (zinc finger protein 319)
- FAM89A (family with sequence similarity 89 member A)
- PLA2G7 (phospholipase A2 group VII)
- PPP1R37 (protein phosphatase 1 regulatory subunit 37)
- PTP4A2 (protein tyrosine phosphatase 4A2)
- TXLNA (taxilin alpha)
- DUT (deoxyuridine triphosphatase)
- PLS1 (plastin 1)
- ZNF561 (zinc finger protein 561)
- SYTL5 (synaptotagmin like 5)
- HMGCLL1 (3-hydroxy-3-methylglutaryl-CoA lyase like 1)
- LRRC43 (leucine rich repeat containing 43)
- FNDC1 (fibronectin type III domain containing 1)
- CD7 (CD7 molecule)
- INHBC (inhibin subunit beta C)
- PHOSPHO1 (phosphoethanolamine/phosphocholine phosphatase 1)
- IL11RA (interleukin 11 receptor subunit alpha)
- C1orf116 (chromosome 1 open reading frame 116)
- SGCZ (sarcoglycan zeta)
- GNG2 (G protein subunit gamma 2)
- PCDHB4 (protocadherin beta 4)
- TIE1 (tyrosine kinase with immunoglobulin like and EGF like domains 1)
- SLCO1C1 (solute carrier organic anion transporter family member 1C1)
- ROPN1B (rhophilin associated tail protein 1B)
- GUCY2D (guanylate cyclase 2D, retinal)
- PKP1 (plakophilin 1)
- H2BW1 (H2B.W histone 1)
- ART4 (ADP-ribosyltransferase 4 (inactive) (Dombrock blood group))
- COL9A2 (collagen type IX alpha 2 chain)
- PCDHGC3 (protocadherin gamma subfamily C, 3)
- ANO3 (anoctamin 3)
- NPIPA6 (nuclear pore complex interacting protein family, member A6)
- LDLRAD2 (low density lipoprotein receptor class A domain containing 2)
- LRRN4 (leucine rich repeat neuronal 4)
- ALDOB (aldolase, fructose-bisphosphate B)
- KLK6 (kallikrein related peptidase 6)
- ALPK1 (alpha kinase 1)
- DNAI2 (dynein axonemal intermediate chain 2)
- CACNA1G (calcium voltage-gated channel subunit alpha1 G)
- EFHB (EF-hand domain family member B)
- GABRR1 (gamma-aminobutyric acid type A receptor subunit rho1)
- TDRD10 (tudor domain containing 10)
- EDN1 (endothelin 1)
- OVGP1 (oviductal glycoprotein 1)
- C6orf163 (chromosome 6 open reading frame 163)
- HPS6 (HPS6 biogenesis of lysosomal organelles complex 2 subunit 3)
- FAM43A (family with sequence similarity 43 member A)
- COX15 (cytochrome c oxidase assembly factor COX15)
- TUG1 (taurine up-regulated 1)
- PNPLA4 (patatin like domain 4, phospholipase and triacylglycerol lipase)
- TAX1BP3 (Tax1 binding protein 3)
- KLC1 (kinesin light chain 1)
- QTGAL (queuosine-tRNA galactosyltransferase)
- SYT1 (synaptotagmin 1)
- NINJ2 (ninjurin 2)
- IPO9 (importin 9)
- MED4 (mediator complex subunit 4)
- FARP2 (FERM, ARH/RhoGEF and pleckstrin domain protein 2)
- ATAD3B (ATPase family AAA domain containing 3B)
- TMEM204 (transmembrane protein 204)
- SCARF2 (scavenger receptor class F member 2)
- ROBO2 (roundabout guidance receptor 2)
- LIN37 (lin-37 DREAM MuvB core complex component)
- CHPF2 (chondroitin polymerizing factor 2)
- NUCKS1 (nuclear casein kinase and cyclin dependent kinase substrate 1)
- TTC12 (tetratricopeptide repeat domain 12)
- COL4A2 (collagen type IV alpha 2 chain)
- MYL6B (myosin light chain 6B)
- ZNF189 (zinc finger protein 189)
- SLC20A2 (solute carrier family 20 member 2)
- IRS2 (insulin receptor substrate 2)
- CDX4 (caudal type homeobox 4)
- SGTA (small glutamine rich tetratricopeptide repeat co-chaperone alpha)
- TRAPPC2B (trafficking protein particle complex subunit 2B)
- CAMKK1 (calcium/calmodulin dependent protein kinase kinase 1)
- BTN2A2 (butyrophilin subfamily 2 member A2)
- C19orf44 (chromosome 19 open reading frame 44)
- ADGRL4 (adhesion G protein-coupled receptor L4)
- DDX59 (DEAD-box helicase 59)
- DSG2 (desmoglein 2)
- MRPS25 (mitochondrial ribosomal protein S25)
- SYP (synaptophysin)
- COPS9 (COP9 signalosome subunit 9)
- EIF4B (eukaryotic translation initiation factor 4B)
- PPP6C (protein phosphatase 6 catalytic subunit)
- C2CD3 (C2 domain containing 3 centriole elongation regulator)
- TTL (tubulin tyrosine ligase)
- SULT1C4 (sulfotransferase family 1C member 4)
- ZFC3H1 (zinc finger C3H1-type containing)
- BBS1 (Bardet-Biedl syndrome 1)
- RGMB (repulsive guidance molecule BMP co-receptor b)
- CAVIN3 (caveolae associated protein 3)
- SOX21 (SRY-box transcription factor 21)
- CNTNAP2 (contactin associated protein 2)
- DLG2 (discs large MAGUK scaffold protein 2)
- CCDC50 (coiled-coil domain containing 50)
- GNAI1 (G protein subunit alpha i1)
- CRACD (capping protein inhibiting regulator of actin dynamics)
- ACAD10 (acyl-CoA dehydrogenase family member 10)
- TMEM63A (transmembrane protein 63A)
- SHISA2 (shisa family member 2)
- PDIA5 (protein disulfide isomerase family A member 5)
- BIRC6 (baculoviral IAP repeat containing 6)
- ME2 (malic enzyme 2)
- HLA-C (major histocompatibility complex, class I, C)
- ELOF1 (elongation factor 1)
- IFT52 (intraflagellar transport 52)
- TMEM278 (transmembrane protein 278)
- DPPA5 (developmental pluripotency associated 5)
- ARMCX5 (armadillo repeat containing X-linked 5)
- NFKB1 (nuclear factor kappa B subunit 1)
- DOC2B (double C2 domain beta)
- PCDHB3 (protocadherin beta 3)
- TLK1 (tousled like kinase 1)
- SRRT (serrate, RNA effector molecule)
- TAF15 (TATA-box binding protein associated factor 15)
- KIF3C (kinesin family member 3C)
